Organism: Homo sapiens
Source: Harmonizome dataset LINCS L1000 CMAP Signatures of Differentially Expressed Genes for Small Molecules
Set type: small molecule perturbation
Association: gene-small molecule associations by differential expression of gene following small molecule perturbation
Measurement: gene expression by L1000 assay

Increased expression (18):
- 1060P11.3
- ADD3 (adducin 3)
- ANXA3 (annexin A3)
- CYBA (cytochrome b-245 alpha chain)
- EFNB2 (ephrin B2)
- GATA2 (GATA binding protein 2)
- HOXA5 (homeobox A5)
- KRT7 (keratin 7)
- LPL (lipoprotein lipase)
- MAP7 (microtubule associated protein 7)
- MLF1 (myeloid leukemia factor 1)
- NRIP1 (nuclear receptor interacting protein 1)
- SOX4 (SRY-box transcription factor 4)
- TFPI (tissue factor pathway inhibitor)
- TJP2 (tight junction protein 2)
- TLE1 (TLE family member 1, transcriptional corepressor)
- TSC22D1 (TSC22 domain family member 1)
- TSC22D3 (TSC22 domain family member 3)

Decreased expression (4):
- CCND2 (cyclin D2)
- ASNS (asparagine synthetase (glutamine-hydrolyzing))
- IPO13 (importin 13)
- TIPARP (TCDD inducible poly(ADP-ribose) polymerase)

Gene set: BRD-K06854232_-666_HT29_6.0_h_10.0_um
